Organism: Homo sapiens
Source: Enrichr library LINCS L1000 Chem Pert
Set type: genes differentially expressed after treatment with a drug or compound
Resource: https://clue.io/

Up-regulated or higher (25):
- ADCY2 (adenylate cyclase 2)
- ADH5 (alcohol dehydrogenase 5 (class III), chi polypeptide)
- APOE (apolipoprotein E)
- ASMTL-AS1 (ASMTL antisense RNA 1)
- ASRGL1 (asparaginase and isoaspartyl peptidase 1)
- ATF5 (activating transcription factor 5)
- BUB1 (BUB1 mitotic checkpoint serine/threonine kinase)
- C2CD5 (C2 calcium dependent domain containing 5)
- CBFA2T2 (CBFA2/RUNX1 partner transcriptional co-repressor 2)
- CDH3 (cadherin 3)
- CTF1 (cardiotrophin 1)
- DLEC1 (DLEC1 cilia and flagella associated protein)
- EDA (ectodysplasin A)
- FRZB (frizzled related protein)
- GRWD1 (glutamate rich WD repeat containing 1)
- GYS1 (glycogen synthase 1)
- NAXD (NAD(P)HX dehydratase)
- NFIB (nuclear factor I B)
- NOTCH1 (notch receptor 1)
- PIGF (phosphatidylinositol glycan anchor biosynthesis class F)
- PTK2B (protein tyrosine kinase 2 beta)
- RASA1 (RAS p21 protein activator 1)
- RBM15B (RNA binding motif protein 15B)
- RRN3 (RNA polymerase I transcription factor RRN3)
- TRIM13 (tripartite motif containing 13)

Down-regulated or lower (3):
PUS7L, PHGDH, SLC2A6

Gene list: CPC019 HA1E 6H-cvf-csc-7 brd-a32595718-10.0
